# Hcc1428 Lted Post Ligand GSE154058 1

Organism: Homo sapiens
Source: Enrichr library RNAseq Automatic GEO Signatures Human
Set type: genes differentially expressed between conditions of a GEO RNA-seq study

Up-regulated or higher (250):
ABCA1, ABCA12, ABCA4, ABCC5, ABCC9, ACER2, ACP6, ACSS3, ADAM32, ADIRF, AGTR1, AKAP9, ALCAM, ANK3, APEX2, ARHGAP32, ARID5B, ARL10, ASTN2, ATG2B, ATP8A1, ATXN3, BAZ2B, BCAS1, BIRC6,
BLNK, BLTP1, BMP4, BPTF, BRWD3, C15orf40, C9orf152, CA5B, CACNG8, CALCOCO1, CALCOCO2, CBLB, CCDC92, CCNG2, CD164, CD55, CDKL5, CEACAM5, CEACAM6, CEMIP, CEP290, CFAP54, CFLAR, CHD6, CLCA2,
CLMN, CLN5, COPB2, CREB3L1, CSTA, CTD-2311M21.2, CTNND1, CYBRD1, CYFIP2, CYP1A1, CYP4B1, CYSLTR1, DCAF4, DCP2, DDI2, DENND11, DENND4C, DLEU1, DSP, DST, EFCAB14, EFHC1, ENTPD5, EPB41L5, ERBB3,
ERBB4, F7, FAM117B, FAM161B, FAM241A, FBXO32, FIRRM, FLRT2, FOXA1, FOXP1, FRK, FSTL1, FUT8, GAB1, GATA3, GOLGB1, GPRC5A, GRM4, HAS3, HBP1, HCAR1, HERC1, HERPUD1, HGSNAT, HHLA1,
HIVEP1, HLA-DQA1, HLA-V, INTU, IRF6, ITPR1, ITPRIPL2, KCNMA1, KDM5B, KDM6A, KHNYN, KIAA1217, KIAA1328, KITLG, KLHL24, KMT2C, KYNU, LGALS8, LIMA1, LIPH, LMO7, LNPEP, LPP, LRBA, LRRK1,
LTA4H, MARF1, MBOAT2, MGST3, MIA3, MIPOL1, MPDZ, MRNIP, MROH7, MT-ATP6, MTRNR2L11, MUC16, MYO1B, MYO6, NBPF12, NBPF13P, NBPF14, NBPF19, NBR1, NCOA3, NEB, NEDD4, NEDD4L, NFAT5, NFIB,
NHSL2, NIBAN1, NOPCHAP1, NPNT, NUDT4, ODF2L, ORC4, OSBPL9, PABIR2, PALS1, PATJ, PAWR, PBX1, PCDHA4, PDZD2, PHC3, PHF20, PHLDB2, PIP, PKP2, PLBD2, PLCH1, PLTP, PLXNC1, PPFIBP2,
PRICKLE4, PRKAB2, PTPN13, RAB27B, RALGAPA1, REEP5, REL, RFX5, RICTOR, RILPL2, RNF144B, RP11-111F16.2, RP11-123K3.4, RP11-192H23.4, RP11-274B21.2, RPAP2, RSF1, SEL1L, SLC12A2, SLC20A2, SLC38A9, SLC4A8, SLC9A4, SMAD1, SMAD2,
SOD2, SORL1, SP110, SPCS2P4, SPTLC2, SRARP, STS, SULT1B1, SYTL2, TAB2, TAB3, TACC1, TBC1D8B, TCAF2, TCEAL1, TCEAL3, TCEAL4, TET2, TFPI, TM4SF1, TM4SF18, TMEM150C, TMEM212, TMEM268, TMEM45A,
TMTC3, TNRC6B, TP53INP1, TRIM56, TRO, TTC3, TTC39B, TXNIP, UBE2H, UBN2, UGT3A1, USF3, USP34, UTRN, VPS13B, VPS13C, VSIG10, WASHC5, ZBTB37, ZNF397, ZNF493, ZNF585B, ZNF652, ZNF704, ZNF80

Down-regulated or lower (250):
H3C10, BIRC5, CDT1, ZNF703, DHCR7, PRR13P5, ATAD2, C19orf48P, H2BC9, CDCA5, MAPT, TCF19, H2AC13, KRT19, CDCA4, SLC25A10, RP1-34B20.21, TUBB3, CELSR2, HNRNPAB, POLR1G, CLSPN, H2BC4, H3C14, H2AC17,
JUN, C1QTNF6, E2F8, TMEM120B, IL17RB, CAP2, NR2C2AP, H2BC12, POLA2, H2BC18, H2BC15, H2BC13, DSCC1, IGFBP4, PNMA1, PGLYRP2, LIG1, PSMC3, STUB1, NACC1, PPAN, FAM111B, KCNK5, H4C2, PPIF,
FOXM1, EGR3, TP73, STMN3, ETNK2, PCNA, CHTF18, H3C15, ZNF367, POLE, SIGMAR1, WNT4, KRT13, GPX4, H2BC10, FANCA, MAPKAPK2, CBX2, MCM4, SLC3A2, H4C3, RFC5, H1-4, NXPH3, H1-2,
A4GALT, ADRM1, GREB1, OSGIN1, CHAF1B, PA2G4, UNG, H2BC21, GLA, PTGES, H2BC8, RECQL4, DTL, TICRR, MCM10, RANBP1, STC2, PPP1R14BP3, PTMA, PAGR1, HELLS, MCM6, TFF1, B4GALNT1, NCS1,
TOMM40, FAM222A, SLC38A12, HSPA8, E2F2, H2AC8, THSD4, TIAM1, ADAMTS1, H4C5, POLD2, SRSF2, FCMR, COLGALT1, CCNE2, BRI3BP, FKBP4, PGP, UBL4A, KIF22, HR, MCM3, MYC, H3C2, XRCC3,
MRPS34, HMGB2, ATP5MG, H2BC5, H2AC12, TMEM64, MCM7, MRPL12, CCND1, EXO1, WDR62, HES1, MYBL1, PTGES3, PDZK1, EIF1AX, PEG10, E2F1, ZWINT, COPS9, RBM24, RNF223, H2AC21, LY6E, CTD-2207O23.12,
AP2S1, TUFM, CDC25A, SUB1, SEPTIN3, CRELD2, MRPS2, KRT18, PITX1, FEN1, CHAF1A, ID4, MANEAL, PNMA5, IL20, MARCKSL1, TRIP13, PAQR4, POLD1, TMEM229B, RET, H2AC20, STC1, RPS17, HAUS7,
SLC7A5, RRM2, H2AX, H1-3, H4C11, LMNB2, TTLL12, ATP13A2, VKORC1, HSPB8, ZDHHC22, H2BC7, NHERF1, MCM2, DYNC2I2, MALL, H2AC18, SOCS3, MDC1, PKM, TMEM109, STARD10, FOXK2, ELOVL2, H2AC16,
DHRS2, DRAP1, ITPK1, TGIF2, DNAJC9, AHCY, TK1, CCDC85B, IDI1, H2BC26, TACC3, H2BC17, H1-5, UHRF1, TIMELESS, ALYREF, MCM5, NOTCH1, NHP2, CDC45, PITPNM2, SERPINA3, PKMYT1, ABAT, TUBG1,
NKAIN1, TUBB4B, DKC1, ENDOD1, IER3, DEK, H4C14, KIF12, TMEM141, PHLDA2, MYBL2, CTAG2, RAPGEFL1, RARA, TMPO, KRT8, SLC2A1, PGR, TYMS, H2AC6, TUBB, TCF3, SUMO2, CXCL14, PRIMA1

Study: GSE154058
